Gene set: 9-ING-41_hTERT-HPNE
Species: Homo sapiens
Database: Harmonizome dataset Tahoe Therapeutics Tahoe 100M Perturbation Atlas
Description: 9-ING-41 perturbation in hTERT-HPNE cell line (Tahoe Therapeutics)
Set type: drug perturbation
Association: gene-drug perturbation associations by differential expression of gene following drug perturbation
Measurement: gene expression by RNA-seq

Increased expression (100):
STC1, HMGA2, INHBA, ITGA2, MT2A, NALF1, VIM, FN1, GAPDH, CEMIP, MMP1, PITPNC1, CXCL8, SGIP1, LTBP1, CD44, DNER, EIF1, MAGI2, SIPA1L1, PAPPA, MYO10, LIMS1, EXT1, ASPH,
RPS12, FOXP1, MAP4K4, IGFBP7, RFX8, FNDC3A, PRKG1, ARHGAP22, MAML2, DCBLD2, TPT1, TFPI, AKAP12, JARID2, WNT5A, AHNAK, ZBTB38, GREM1, HIPK2, NR3C1, TM4SF1, ZSWIM6, GLIS3, ZBTB20, SQSTM1,
FRMD4A, ANTXR2, ATP2B1, RPS3, HLA-B, SEMA5A, IMMP2L, B2M, NT5E, ITGB1, TFPI2, LPP, STARD13, HSP90AB1, HDAC9, INTS6, ANKRD28, SLIT2, CDK14, SOD2, PID1, SAMD3, EEF2, DST, HIVEP2,
NAA16, RAI14, SPTBN1, ADAMTS6, EFCAB13, PLEKHA5, ROBO2, EMP1, COL6A2, NOTCH2, ARHGAP24, SNX9, MAML3, EGFR, PALM2AKAP2, IFI16, SPAG9, RUNX1, COL8A1, NPTX1, SRGAP1, PPFIBP1, PTGS2, ALCAM, RPS8

Decreased expression (100):
COL1A1, SPARC, SERPINE1, HSP90B1, HSPA5, P4HB, FTL, GOLGA4, PTMA, TMSB10, NDRG1, COL1A2, UACA, SETD5, ERO1A, RPL35A, UBA6, ADGRB3, FAM13A, HILPDA, ACTG1, PDIA3, S100A6, HELZ, TPM4,
RPS16, POLR2A, COL6A1, FTH1, PKM, VEGFA, TRIO, ENO2, LOXL2, POTEF, LMAN1, BIRC6, CALD1, LRRFIP1, RAB1A, COPB1, RAB6A, HSPA9, NUP58, BRAF, TMEM165, RPS24, P4HA1, REV3L, MAP4K5,
KMT2C, PRKRIP1, RPS13, RNF145, MON2, PIK3C2A, ESYT2, SEPTIN2, PPFIA1, RPLP1, ATP5F1B, MSI2, KTN1, TAX1BP1, MORF4L2, SRP54, HERPUD1, ATP1B3, SCD, SEC24A, ARF4, NGLY1, HM13, COL6A3, TXNRD1,
PDE4D, PER1, FNDC3B, GBE1, RPLP2, TENT5A, IFIT2, PABPC1, IFIH1, KDM5B, RPL31, CAV1, GOLGB1, UBC, TSC22D2, TAF15, TBC1D23, WDR45B, NKTR, CCNL1, IARS1, SCAF11, PDIA6, TTC3, RBPJ
